# CPC006 AGS 6H-methylene blue-10.0

Organism: Homo sapiens
Source: Enrichr library LINCS L1000 Chem Pert
Set type: genes differentially expressed after treatment with a drug or compound
Resource: https://clue.io/

Up-regulated or higher (143):
- PREPL (prolyl endopeptidase like)
- CD80 (CD80 molecule)
- MIA2 (MIA SH3 domain ER export factor 2)
- AASS (aminoadipate-semialdehyde synthase)
- ABR (ABR activator of RhoGEF and GTPase)
- PPFIBP1 (PPFIB scaffold protein 1)
- ATP11A (ATPase phospholipid transporting 11A)
- THY1 (Thy-1 cell surface antigen)
- WASHC3 (WASH complex subunit 3)
- AK2 (adenylate kinase 2)
- PTK2B (protein tyrosine kinase 2 beta)
- CRBN (cereblon)
- CARMIL1 (capping protein regulator and myosin 1 linker 1)
- SYNGR3 (synaptogyrin 3)
- AARSD1 (alanyl-tRNA synthetase domain containing 1)
- HNF4G (hepatocyte nuclear factor 4 gamma)
- SLC27A3 (solute carrier family 27 member 3)
- GLI2 (GLI family zinc finger 2)
- TNFAIP8 (TNF alpha induced protein 8)
- HDGFL3 (HDGF like 3)
- OGFRL1 (opioid growth factor receptor like 1)
- CDHR1 (cadherin related family member 1)
- PRR14 (proline rich 14)
- IFT122 (intraflagellar transport 122)
- HMX1 (H6 family homeobox 1)
- DEXI (Dexi homolog)
- ATN1 (atrophin 1)
- ZNF821 (zinc finger protein 821)
- CD93 (CD93 molecule)
- GOLGA1 (golgin A1)
- DNAH6 (dynein axonemal heavy chain 6)
- TOR1AIP1 (torsin 1A interacting protein 1)
- ILK (integrin linked kinase)
- JUN (Jun proto-oncogene, AP-1 transcription factor subunit)
- BAP1 (BRCA1 associated deubiquitinase 1)
- ADSL (adenylosuccinate lyase)
- CACNG5 (calcium voltage-gated channel auxiliary subunit gamma 5)
- ABCF2 (ATP binding cassette subfamily F member 2)
- INF2 (inverted formin 2)
- TCERG1 (transcription elongation regulator 1)
- EPS8L1 (EPS8 signaling adaptor L1)
- ITGA10 (integrin subunit alpha 10)
- ZNF862 (zinc finger protein 862)
- ARPC2 (actin related protein 2/3 complex subunit 2)
- DPF2 (double PHD fingers 2)
- APOA1 (apolipoprotein A1)
- DKFZP434A062 (uncharacterized LOC26102)
- LMO4 (LIM domain only 4)
- HLTF (helicase like transcription factor)
- EFCAB11 (EF-hand calcium binding domain 11)
- AKR1B1 (aldo-keto reductase family 1 member B)
- C11ORF48
- IL22RA1 (interleukin 22 receptor subunit alpha 1)
- CASP6 (caspase 6)
- HNRNPAB (heterogeneous nuclear ribonucleoprotein A/B)
- REEP5 (receptor accessory protein 5)
- JPT2 (Jupiter microtubule associated homolog 2)
- NPAS1 (neuronal PAS domain protein 1)
- DUT (deoxyuridine triphosphatase)
- GK2 (glycerol kinase 2)
- HDAC6 (histone deacetylase 6)
- GNAO1 (G protein subunit alpha o1)
- CCR9 (C-C motif chemokine receptor 9)
- ACAA2 (acetyl-CoA acyltransferase 2)
- CDX1 (caudal type homeobox 1)
- ASGR2 (asialoglycoprotein receptor 2)
- ERLIN1 (ER lipid raft associated 1)
- OLFML2B (olfactomedin like 2B)
- IER3IP1 (immediate early response 3 interacting protein 1)
- UBQLN2 (ubiquilin 2)
- XRCC4 (X-ray repair cross complementing 4)
- AURKA (aurora kinase A)
- IDUA (alpha-L-iduronidase)
- AGPAT5 (1-acylglycerol-3-phosphate O-acyltransferase 5)
- EPAS1 (endothelial PAS domain protein 1)
- DNAI2 (dynein axonemal intermediate chain 2)
- RBCK1 (RANBP2-type and C3HC4-type zinc finger containing 1)
- KRT31 (keratin 31)
- SEC23A (SEC23 homolog A, COPII component)
- ATP1B2 (ATPase Na+/K+ transporting subunit beta 2)
- NOC2L (NOC2 like nucleolar associated transcriptional repressor)
- ARRB2 (arrestin beta 2)
- CACNG4 (calcium voltage-gated channel auxiliary subunit gamma 4)
- IL13RA1 (interleukin 13 receptor subunit alpha 1)
- KCNJ12 (potassium inwardly rectifying channel subfamily J member 12)
- GMCL1 (germ cell-less 1, spermatogenesis associated)
- JAK3 (Janus kinase 3)
- PPFIBP2 (PPFIB scaffold protein 2)
- CEP72 (centrosomal protein 72)
- GABRB3 (gamma-aminobutyric acid type A receptor subunit beta3)
- CIB2 (calcium and integrin binding family member 2)
- TBC1D1 (TBC1 domain family member 1)
- GLRA3 (glycine receptor alpha 3)
- EGFR (epidermal growth factor receptor)
- ACSBG1 (acyl-CoA synthetase bubblegum family member 1)
- HNRNPA3 (heterogeneous nuclear ribonucleoprotein A3)
- KIF2C (kinesin family member 2C)
- ABCA5 (ATP binding cassette subfamily A member 5)
- HTR5A (5-hydroxytryptamine receptor 5A)
- PPP2R5D (protein phosphatase 2 regulatory subunit B'delta)
- GPATCH8 (G-patch domain containing 8)
- RACGAP1 (Rac GTPase activating protein 1)
- P2RY14 (purinergic receptor P2Y14)
- CCL25 (C-C motif chemokine ligand 25)
- CEP68 (centrosomal protein 68)
- ITPR1 (inositol 1,4,5-trisphosphate receptor type 1)
- FKBP1A (FKBP prolyl isomerase 1A)
- PGRMC1 (progesterone receptor membrane component 1)
- PPIA (peptidylprolyl isomerase A)
- PKP3 (plakophilin 3)
- CYP2A6 (cytochrome P450 family 2 subfamily A member 6)
- ZNF91 (zinc finger protein 91)
- ULK2 (unc-51 like autophagy activating kinase 2)
- PRPF40A (pre-mRNA processing factor 40A)
- HERC6 (HECT and RLD domain containing E3 ubiquitin protein ligase family member 6)
- ADH5 (alcohol dehydrogenase 5 (class III), chi polypeptide)
- CA4 (carbonic anhydrase 4)
- ADAM28 (ADAM metallopeptidase domain 28)
- EIF1AX (eukaryotic translation initiation factor 1A X-linked)
- P2RY2 (purinergic receptor P2Y2)
- RPAP1 (RNA polymerase II associated protein 1)
- ATP2B1 (ATPase plasma membrane Ca2+ transporting 1)
- ZNF83 (zinc finger protein 83)
- PPP1R12B (protein phosphatase 1 regulatory subunit 12B)
- VAV3 (vav guanine nucleotide exchange factor 3)
- GUF1 (GTP binding elongation factor GUF1)
- ENDOU (endonuclease, poly(U) specific)
- HLF (HLF transcription factor, PAR bZIP family member)
- TBC1D31 (TBC1 domain family member 31)
- IFI44L (interferon induced protein 44 like)
- ITGA1 (integrin subunit alpha 1)
- NAV2 (neuron navigator 2)
- BDKRB2 (bradykinin receptor B2)
- ENSA (endosulfine alpha)
- ASIC2 (acid sensing ion channel subunit 2)
- SLC19A4P (solute carrier family 19 member 4, pseudogene)
- ATP2A3 (ATPase sarcoplasmic/endoplasmic reticulum Ca2+ transporting 3)
- CPNE6 (copine 6)
- APEH (acylaminoacyl-peptide hydrolase)
- NMT1 (N-myristoyltransferase 1)
- DCTD (dCMP deaminase)
- IDH3A (isocitrate dehydrogenase (NAD(+)) 3 catalytic subunit alpha)
- SORBS3 (sorbin and SH3 domain containing 3)

Down-regulated or lower (67):
DNAJC4, LRP10, JADE2, RPA1, SIKE1, HBS1L, CXCR5, SOX11, ICA1, BMAL1, RGS5, DPY19L2P2, RREB1, SSTR3, CDKL5, DKK3, STAT5B, GPRASP3, ABHD2, ATF7IP, RFX1, OXCT1, ZNF783, DNPH1, SPINK2,
DEGS1, BMP2K, CLINT1, ZSCAN16, ASS1, HTRA1, BMP7, RPL18, GALR3, GRB10, LPGAT1, RFPL2, CD7, ANAPC5, BTC, CYP3A43, SERPINB13, DNAH9, KNOP1, ITGB5, RAB31, CRYBB1, EDA2R, SLC3A2, HCG4B,
GNA15, ZNF10, PLXNA1, CORO1A, BBLN, CREM, GRK3, ZYX, SOD2, ZNHIT2, CCNB1, DBP, ZSCAN12, PLSCR1, ZZEF1, HROB, AKR1C3
